Organism: Mus musculus
Source: Enrichr library HDSigDB Mouse 2021
Set type: gene signatures collected for Huntington's disease research
Resource: https://www.hdinhd.org/

Genes (10):
- Tbx18 (T-box18)
- Foxc1 (forkhead box C1)
- Hic1 (hypermethylated in cancer 1)
- Heyl (hairy/enhancer-of-split related with YRPW motif-like)
- Foxc2 (forkhead box C2)
- Fosl1 (fos-like antigen 1)
- Foxd1 (forkhead box D1)
- Prrx2 (paired related homeobox 2)
- Twist1 (twist basic helix-loop-helix transcription factor 1)
- Tbx15 (T-box 15)

Gene list: Transcription Factors Encoding Genes Enriched In Pericytes PMID25186741
Study: PMID:25186741
